# CPC006 MCF7 24H-akt inhibitor x-24.0

Organism: Homo sapiens
Source: Enrichr library LINCS L1000 Chem Pert
Set type: genes differentially expressed after treatment with a drug or compound
Resource: https://clue.io/

Up-regulated or higher (27):
ABL1, ARHGAP28, ATXN10, BATF, BBS4, BHLHE40, CA12, CACYBP, CBFA2T2, CCHCR1, CENPS, CHRDL1, COPZ2, DSG2, EP400, FAIM, FRS2, GHR, GMNN, NAXD, NOTCH1, NVL, PIK3R3, SMC1A, SPP1,
STK10, TMEM230

Down-regulated or lower (16):
APRT TANC2 APBA1 ADAM28 TCF12 ATP1B1 RAB31 CHD7 CDK7 COX7C AP3S2 RRP1B PREPL ARHGEF6 TALDO1 UCP3
